Organism: Homo sapiens
Source: Harmonizome dataset Tahoe Therapeutics Tahoe 100M Perturbation Atlas
Set type: drug perturbation
Association: gene-drug perturbation associations by differential expression of gene following drug perturbation
Measurement: gene expression by RNA-seq

Increased expression (100):
MYH9, APP, PCBP2, TXNRD1, EEF2, SCD, MACROD2, FLNA, HSP90AB1, PKM, IMMP2L, EZR, TBC1D5, RPL3, POTEF, STC2, PPP1R15A, PRELID2, TPM3, FHIT, WWOX, SET, ASPH, YWHAH, PLEC,
RAD51B, DIAPH1, ENO1, CTNNA1, KRT7, CDC42BPA, GARS1, SLC7A1, PSAT1, NFE2L1, LPP, MYEOV, AGAP1, SEPTIN9, YBX1, APLP2, SYNE2, ANP32B, ITPR3, DNAJC5, SETD5, NPM1, ANK2, RPS18, HSP90AA1,
DIAPH3, IGFBP3, ZNF148, DCBLD2, UPP1, AXL, BAZ1B, TBL1XR1, CLDN4, MACC1, SUMF1, MTHFD2, PRRC2B, UACA, VEGFA, EIF5, PCLO, LDHA, PTEN, KTN1, ANKRD36, ADAM9, FLNB, XPOT, NFIB,
SPTAN1, MAL2, EIF4G1, DNM2, FTL, UGCG, ZNF644, CREB5, FTH1, TPI1, CBX5, EEF1G, SMC1A, CCND1, PDGFC, EIF4G2, HNRNPA1, TUSC3, SLTM, ANXA3, UBC, VCAN, VMP1, GULP1, GSK3B

Decreased expression (100):
TPT1, TMSB10, GAPDH, ACTG1, CD44, HMGA2, LAMB3, LAMC2, HSPA5, MT2A, RPL35A, LAMA4, RBMS3, PTMA, RPS24, DLC1, RPL34, DOCK4, PSD3, VDAC1, ANXA2, TTC3, NDRG1, TBC1D8, SRGAP1,
RPS8, S100A10, EMP1, RPS27A, HSP90B1, MAML2, RPL32, WSB1, HMGA1, RPL9, HMGB1, IER3, SERPINB1, SMURF2, ARPC2, RPL31, FUS, ITGA6, CD2AP, HNRNPH1, SCLT1, ADAMTS9, RAB1A, NT5E, RPL23,
RPLP2, SMC4, CAPN2, SDC4, CCDC138, PTPRK, TM4SF1, FNDC3B, PARP4, ABR, SVIL, RPL12, PLEKHB2, RPLP1, ZMYND8, RPL7A, LRRFIP1, RPS6, INPP4B, RPL38, THOC2, COL4A2, SEMA3C, MYL12A, SLC25A37,
TMSB4X, UBE2E2, SEC24D, RASA3, LMO7, SH3KBP1, RPL37A, CDK6, S100A4, GCC2, ATG7, WDR45B, NUCKS1, TAS2R14, BIRC3, RPS11, SEPTIN7, RPS19, PLAU, YWHAB, NFAT5, RSL1D1, RPL26, RPS21, MON2

Gene set: Neratinib (maleate)_HEC-1-A
Neratinib (maleate) perturbation in HEC-1-A cell line (Tahoe Therapeutics)
